Set: moracizine-3520
Species: Homo sapiens
Database: Enrichr library Old CMAP
Set type: genes differentially expressed after treatment with a drug or compound
Resource: http://www.broadinstitute.org/cmap/

Up-regulated or higher (100):
ADORA1 ALS2CL ANTXR1 ANXA2P3 AOX1 ARTN BCL6 CA5BP1 CADM4 CAMK1 CASP8 CASS4 CAVIN1 CBL CDC25C CDK6 CES3 CFAP410 CFAP45 CRLF2 CTIF DDIT3 DNAI2 DNAJC4 DOK4
ELL2 EMC3 EMP1 FANCA FBXL7 FPR1 FXYD2 GAL3ST4 GNPTAB GP2 GP5 GPR176 GSPT1 GTF2A1 H2AC13 HFE HLA-J HMG20B HMGA1 HYAL1 HYAL3 ICOSLG IFT25 ING4 IPO8
KCNAB1 KCNAB2 KCNMB1 KCTD17 KLHL25 LAT2 LOC729164 LRRN3 LTB4R MAN1C1 MARS1 MECOM MMP13 MYLK NDRG2 NFKBIB NPIPB15 OCA2 OGFR PHF1 PHLDA1 PLK3 POU2F3 PPARD PPARG
RAB35 RAB36 RAB3IL1 RAB40A REEP2 RHOBTB2 RND1 RUNX1 S100A13 SAFB2 SDC3 SLC1A1 SLC6A9 SLIT1 SOCS3 SPTBN1 TGFB2 TK2 TLE1 TMEM59L TRIM15 UNC93B1 VIPR1 ZFP64 ZNF230

Down-regulated or lower (100):
- PRRG4 (proline rich and Gla domain 4)
- TRPV1 (transient receptor potential cation channel subfamily V member 1)
- KDM5C (lysine demethylase 5C)
- MINDY1 (MINDY lysine 48 deubiquitinase 1)
- C5AR2 (complement C5a receptor 2)
- PLA2G4C (phospholipase A2 group IVC)
- CXADR (CXADR cell adhesion molecule)
- ARID3B (AT-rich interaction domain 3B)
- RNF126P1 (ring finger protein 126 pseudogene 1)
- ITGA3 (integrin subunit alpha 3)
- DAGLA (diacylglycerol lipase alpha)
- LINC03124 (long independently transcribed non-coding RNA 3124)
- KCNMB4 (potassium calcium-activated channel subfamily M regulatory beta subunit 4)
- IRF2BP1 (interferon regulatory factor 2 binding protein 1)
- GPR19 (G protein-coupled receptor 19)
- C5 (complement C5)
- MAP3K6 (mitogen-activated protein kinase kinase kinase 6)
- TUBA3D (tubulin alpha 3d)
- TENT5C (terminal nucleotidyltransferase 5C)
- GLS2 (glutaminase 2)
- RAB11FIP5 (RAB11 family interacting protein 5)
- NDE1 (nudE neurodevelopment protein 1)
- KIZ (kizuna centrosomal protein)
- PLXNA3 (plexin A3)
- TESC (tescalcin)
- DVL1 (dishevelled segment polarity protein 1)
- MED9 (mediator complex subunit 9)
- LMBR1L (limb development membrane protein 1 like)
- STBD1 (starch binding domain 1)
- KLHL36 (kelch like family member 36)
- BCL11B (BCL11 transcription factor B)
- DSE (dermatan sulfate epimerase)
- RUSC2 (RUN and SH3 domain containing 2)
- IL15RA (interleukin 15 receptor subunit alpha)
- TSGA10 (testis specific 10)
- LSM14B (LSM family member 14B)
- CNGB3 (cyclic nucleotide gated channel subunit beta 3)
- H2BC4 (H2B clustered histone 4)
- H1-3 (H1.3 linker histone, cluster member)
- TMEM120B (transmembrane protein 120B)
- MC1R (melanocortin 1 receptor)
- LZTS3 (leucine zipper tumor suppressor family member 3)
- BAGE (B melanoma antigen)
- SMA4
- ENTPD5 (ectonucleoside triphosphate diphosphohydrolase 5)
- IRF1 (interferon regulatory factor 1)
- CHST8 (carbohydrate sulfotransferase 8)
- ZBTB39 (zinc finger and BTB domain containing 39)
- HS1BP3 (HCLS1 binding protein 3)
- THRAP3 (thyroid hormone receptor associated protein 3)
- CLGN (calmegin)
- ZNF747 (zinc finger protein 747)
- MOK (MOK protein kinase)
- LOC729991
- FBXL2 (F-box and leucine rich repeat protein 2)
- LRRC20 (leucine rich repeat containing 20)
- EEF2KMT (eukaryotic elongation factor 2 lysine methyltransferase)
- ARRB1 (arrestin beta 1)
- MAGEA3 (MAGE family member A3)
- LOC390998
- ZNF227 (zinc finger protein 227)
- ADM (adrenomedullin)
- SAV1 (salvador family WW domain containing protein 1)
- TUBG2 (tubulin gamma 2)
- NOL12 (nucleolar protein 12)
- CLBA1 (clathrin binding box of aftiphilin containing 1)
- CXCR2 (C-X-C motif chemokine receptor 2)
- ALPK1 (alpha kinase 1)
- FANCE (FA complementation group E)
- LOC100287659
- EFNA3 (ephrin A3)
- SCAI (suppressor of cancer cell invasion)
- MFSD11 (major facilitator superfamily domain containing 11)
- CEMIP2 (cell migration inducing hyaluronidase 2)
- CRLF1 (cytokine receptor like factor 1)
- ROBO3 (roundabout guidance receptor 3)
- TET3 (tet methylcytosine dioxygenase 3)
- GPRASP3 (G protein-coupled receptor associated sorting protein family member 3)
- STIM1 (stromal interaction molecule 1)
- CYP2R1 (cytochrome P450 family 2 subfamily R member 1)
- IKZF5 (IKAROS family zinc finger 5)
- RPAP1 (RNA polymerase II associated protein 1)
- LAX1 (lymphocyte transmembrane adaptor 1)
- HOOK1 (hook microtubule tethering protein 1)
- EN2 (engrailed homeobox 2)
- SPRYD7 (SPRY domain containing 7)
- CAMTA2 (calmodulin binding transcription activator 2)
- LOC100288941
- GARRE1 (granule associated Rac and RHOG effector 1)
- DUSP5 (dual specificity phosphatase 5)
- FRAT1 (FRAT regulator of Wnt signaling pathway 1)
- NUS1P3 (NUS1 pseudogene 3)
- ZKSCAN3 (zinc finger with KRAB and SCAN domains 3)
- NKX3-2 (NK3 homeobox 2)
- L2HGDH (L-2-hydroxyglutarate dehydrogenase)
- LOC100272228
- TCP10L3 (t-complex 10 like 3 (pseudogene))
- MBIP (MAP3K12 binding inhibitory protein 1)
- CCDC121 (coiled-coil domain containing 121)
- LRRC37A2 (leucine rich repeat containing 37 member A2)
